Gene list: Temsirolimus_SW 900
Species: Homo sapiens
Database: Harmonizome dataset Tahoe Therapeutics Tahoe 100M Perturbation Atlas
Description: Temsirolimus perturbation in SW 900 cell line (Tahoe Therapeutics)
Set type: drug perturbation
Association: gene-drug perturbation associations by differential expression of gene following drug perturbation
Measurement: gene expression by RNA-seq

Increased expression (100):
TRIO, HIVEP2, ZSWIM6, CRIM1, ABL2, FAT1, INTS6, KCNMA1, LIMCH1, CTBP2, HELZ, GRB10, SLC2A3, FAM13A, SPAG9, NRIP1, HSPA5, FNDC3B, PLEC, APLP2, RNF145, COPA, FLNB, SHB, LHFPL2,
PPP1R15A, HERC4, RUNX1, PICALM, PTK2, PDGFC, MYH9, EPS8, TUFT1, DNAJC3, IRS2, MAP4K4, MYO1B, HYOU1, SIRT1, HSPA8, NFATC2, SUCO, GPRC5A, UBAP2, ANKRD11, FOSB, CREB3L2, MYOF, SLC5A3,
SLC2A1, CSGALNACT2, WNK1, ARIH1, PGM3, ANKRD28, DOCK5, NEDD4L, ELL2, UGCG, XPO1, HOOK2, MYO6, ERO1B, UBA6, MGAT5, CAPZA2, PELI1, ESYT2, HSPA1B, EZR, CD109, MIDEAS, AGPAT4, ABLIM1,
FHIP1A, DHX15, HSPA1A, AFDN, SEL1L, TIPARP, HILPDA, LAMC1, FAM193B, ARHGAP26, FAM107B, RFX2, HSP90B1, USP53, MMAB, BIRC6, PCF11, PSME4, EIF5, ZNF451, FOSL1, ERRFI1, ETNK1, NR3C1, UBR4

Decreased expression (100):
PTGS2, CYP1B1, FN1, GAPDH, NRG1, PTMA, SQSTM1, FTL, HLA-B, TMSB10, MT2A, VIM, GLIS3, NAMPT, B2M, ITGA1, TPT1, ITGA2, HMGA2, OSMR, TMEM156, S100A6, IFI27, ETV1, SOX4,
ASPH, SYT1, TMSB4X, ENO2, LOC102724023, KLHL5, ZFP36L1, HLA-A, ENO1, KCNQ5, ARL6IP1, IFI16, RAI14, SCD, IER3, ATP1B1, IFI6, PDE4D, CENPF, HIF1A, ABCA1, TFPI, TPI1, RACK1, RPL31,
VCL, STAT1, PLCB1, HMGA1, PGK1, ACTG1, MBD5, PLIN2, EIF1, BZW1, BASP1, ETV6, SFTPA2, LOC112694756, PKM, RPL26, WSB1, FOXP1, RPL37A, MKI67, SMOX, RPS6, ZMYND8, TPR, EGR1,
RPL35A, IRF2BP2, ZBTB20, RRBP1, RPS29, TXNIP, GCC2, CALU, SERPINE2, CALM2, RPS24, EXT1, NRP1, EREG, ARPC2, PELO, DDX5, GNAS, CD44, RPL9, SOS1, RPS8, TSC22D1, ARID4B, B4GALT5
